Organism: Homo sapiens
Source: CM4AI KOLF21J CRISPRi Gene Perturbation Atlas, Harmonizome

Up-regulated genes (251):
ITSN1 IL1R1 MYZAP RGS8 CACNA2D4 GMFG VSIG10L2 PAQR6 SNX31 SLC47A2 PHOX2A LIPC ASGR2 TWIST1 CD48 HTR4 ACTR3C TSGA10IP C11orf52 IRF8 IRGM UXT ADAM23 APIP H2AC1
TAS2R31 LTV1 TMEM62 KLF5 TACC1 CXCL2 KCNK4 ATOH1 PARD3B ASMT TNFSF9 SAXO1 FHOD3 DCAF12L1 EIF1 LYPD5 FMO2 FAM3D GTF2E2 PSKH2 DEUP1 CDC20B SLX9 ACTA1 OLIG1
MMP16 CLPSL1 RAG2 FLRT3 CORT BCO1 DDX4 GNAT3 ACRBP ZNF132 ATP2A1 UBQLNL RPA4 ARHGAP33 VPS13B DUSP13B KISS1 GET4 LTBP2 ANKRD37 CDH12 AP2S1 MUSK SMIM36 EDRF1
TAS2R41 CDK1 RSPH6A IMPG2 AJM1 TPPP KLHL10 PIWIL1 LEF1 PPEF2 BSX GDNF CXCR4 OPN1SW THRSP XKR3 BTBD16 C21orf140 PPP1R3G CWC25 RUNX1 SUN3 SYTL5 CSGALNACT1 PPP1R16A
S100A2 NHERF4 CAPZB SRPK3 SPACDR C10orf90 PAK5 PCDHA3 CHCT1 TEX52 TROAP PODN VWC2L ADRA1A GRXCR2 ATP11B PRR11 OOSP1 FPR1 CCL27 HSD17B11 MAMDC4 SMPD3 ZCWPW1 ZACN
GOLGA6C SEL1L2 PNLIPRP1 ENTREP1 PNMA8C TLR10 ICA1L NDP HEXB ASPA TSPYL5 SLITRK3 PIWIL3 RLN1 IL17REL ASB12 BUB1 ANXA9 P2RX2 MFNG OR2A42 JPH1 MTNR1B CEL NUDT18
PROZ MINDY4B FAM168A IFIT2 TAFA4 ANKIB1 SART1 TAS2R19 MPPED1 CCNB3 TMPRSS7 CORO6 TGM7 SLC46A2 AGTR1 SCT ZMYND12 SPEGNB TREH NGEF PCP4L1 OR2A14 IGSF10 LMNTD1 TRAP1
ALG10B ADAMTSL5 CNEP1R1 CLDN5 TPM1 MTSS2 SMIM45 MFSD6L SNAP91 KRT86 UGT1A8 CCL24 ENPP3 TMEM176B BHLHA15 RYBP ARG1 ACADL MAFB HSD17B13 TAF7L CTRB1 TMEM191C ZNF334 CFAP47
BRINP1 PRXL2C LRRC36 ADM SCNN1G SHD RNF217 F10 PKP1 EIF2S3B ZFP57 CYP4A11 GNG8 ANGPTL5 ENPP1 OR2AT4 C8G HMX2 GFY SLC22A14 EMILIN1 FOXC2 NPC1L1 SPRR2G CDK5R1
LAMA2 NECTIN4 DRC3 PCDHGA2 NXPE1 CA1 ST6GAL1 HKDC1 ZNF134 CPSF4L COLEC10 FHIP1B CD1D LGALS7B INPP5D CSAG3 MUCL3 ARHGEF15 NRGN ARHGAP36 NEU4 CCDC127 IGFBP5 MPZ SLC8A1
SCG2

Silenced gene: RCC1L
